Gene set: CRCGN016_MCF10A.WT.HP_24H:E01
Species: Homo sapiens
Database: Harmonizome dataset Carcinogenome Chemical Perturbation Carcinogenicity Signatures
Description: indole 101.47 um perturbation at 24 h in MCF10A.WT.HP (Carcinogenome)
Set type: small molecule perturbation
Association: gene-small molecule perturbation associations by differential expression of gene following small molecule perturbation
Measurement: gene expression by L1000 assay

Increased expression (29):
CHAC1, UGDH, FBXL12, TRIB3, PACSIN3, MSRA, RTN2, CPSF4, ABL1, WDR7, CRELD2, TIPARP, GLRX, CGRRF1, SHISAL1, CERK, S100A4, PPOX, INSIG1, PMM2, GREM1, SLC27A3, MINPP1, ACVRL1, IL1B,
RAP1GAP, NIT1, RTN1, ADGRL4

Decreased expression (25):
- CNDP2 (carnosine dipeptidase 2)
- HOXA5 (homeobox A5)
- CLPX (caseinolytic mitochondrial matrix peptidase chaperone subunit X)
- LDHD (lactate dehydrogenase D)
- STMN1 (stathmin 1)
- TIMM17B (translocase of inner mitochondrial membrane 17B)
- TRAP1 (TNF receptor associated protein 1)
- HEATR1 (HEAT repeat containing 1)
- ALDOC (aldolase, fructose-bisphosphate C)
- TP53 (tumor protein p53)
- PLK1 (polo like kinase 1)
- ZNF443 (zinc finger protein 443)
- OXCT1 (3-oxoacid CoA-transferase 1)
- ATP1B1 (ATPase Na+/K+ transporting subunit beta 1)
- CD81 (CD81 molecule)
- KDM3A (lysine demethylase 3A)
- RALGDS (ral guanine nucleotide dissociation stimulator)
- CDC20 (cell division cycle 20)
- RGS2 (regulator of G protein signaling 2)
- HSPB1 (heat shock protein family B (small) member 1)
- MRPS16 (mitochondrial ribosomal protein S16)
- TOMM70 (translocase of outer mitochondrial membrane 70)
- IRX5 (iroquois homeobox 5)
- JPT2 (Jupiter microtubule associated homolog 2)
- ENOPH1 (enolase-phosphatase 1)
